Men1 Daxx Chronic Pancreatitis GSE145175 1
Mus musculus, Enrichr library RNAseq Automatic GEO Signatures Mouse

Study: GSE145175
Set type: genes differentially expressed between conditions of a GEO RNA-seq study

Up-regulated or higher (250):
1700025G04Rik, Abca6, Abca9, Abi3bp, Adam22, Adamts15, Adamts2, Adamts1, Adamts8, Adgrf1, Adgrg6, Ajuba, Akap12, Akr1c19, Aldoc, Amotl2, Angptl2, Antxr1, Aqp5, Ar, Arhgef17, Arrdc3, Arsi, Atf3, Atp10a,
Atp1b2, Atp7b, B4galt2, Bdh2, Bglap3, Bicc1, C1qtnf5, C1rb, C1s2, Casp12, Ccdc136, Ccdc85a, Ccn2, Cd200l1, Cd209a, Cdh6, Cdk14, Cdkn1c, Cebpb, Ces1d, Cilp, Cldn2, Cobl, Col14a1, Col15a1,
Col16a1, Col1a1, Col1a2, Col3a1, Col4a3, Col5a1, Col5a2, Col6a1, Col6a2, Cped1, Cpt1c, Crip2, Cry2, Cygb, Cyp2d22, D630003M21Rik, D930048N14Rik, Dbp, Dcbld2, Dennd2a, Dgkb, Dlc1, Ednra, Eeig2, Ehbp1,
Eln, Emilin2, Eml1, Hlf, Epha3, Ephb2, Eps8l1, Fat4, Fbn1, Fbn2, Fgf2, Fgfr2, Fgfr3, Fmo2, Fndc1, Frem1, Fstl1, Fzd1, Gabrp, Galnt15, Gas1, Gask1a, Gata2, Gc, Gja1,
Gm10134, Gm10608, Gm13394, Gm14382, Gm16011, Gm19065, Gm5859, Gm7336, Gng7, Gpr153, Gprc5a, Grk5, Gsdme, Gucy1a2, Gulo, Hand2, Hcar1, Hecw2, Hhex, Hhipl1, Hmcn1, Hr, Hs6st2, Hspa12b, Ifi205,
Igsf10, Il17re, Islr, Islr2, Itga8, Itgbl1, Itm2a, Itpripl2, Jcad, Kank4, Klhl13, Klra17, Lims2, Lin7a, Lox, Loxl1, Loxl2, Ltb4r1, Ltbp4, Lum, Magi2, Map3k6, Mapk15, Mdk, Mfap4,
Mfap5, Mgp, Mindy4, Mme, Mmp2, Mmp7, Mn1, Mrpl48-ps, Mtcl1, Ncald, Neto1, Ngef, Ngf, Nid1, Nr1d1, Obp2b, Omd, Onecut2, Or5m3b, P2ry2, Palm, Parvb, Pcdhb19, Pcdhga6, Pcdhga7,
Pcsk5, Pdgfd, Per1, Per2, Per3, Phldb2, Pi15, Pi16, Pianp, Pid1, Piezo2, Plac9, Plce1, Pld1, Plekhs1, Plet1, Plod2, Plscr4, Plxdc2, Podxl, Postn, Ppp2r2b, Prex2, Prrx1, Prtg,
Pxdn, Raet1e, Ramp2, Rbms3, Reck, Rhoj, Scara3, Scn2a, Sema3e, Sema3f, Septin10, Septin8, Sfrp1, Slc16a2, Slc1a5, Slc27a3, Slc2a12, Slc4a3, Slit2, Snx21, Sorbs3, Sox18, Sox5, Spock3, Ssc5d,
St3gal4, Stard8, Stard9, Steap3, Sult5a1, Tbpl1, Tdg, Tef, Thbs3, Timp3, Tmem100, Tmem229a, Tnfrsf19, Tns2, Trabd2b, Trim47, Usp54, Vcan, Vtcn1, Xkr4, Zbtb20, Zfp385b, Zfp532, Zfta, Zim1

Down-regulated or lower (250):
1110059E24Rik, 1810009A15Rik, A1cf, Abtb2, Acp5, Acss1, Actr2, Actr3, Adamdec1, Als2cl, Anapc13, Ankrd13a, Arap2, Arih2, Asb13, Asf1a, Aspm, Atm, Atp1b3, B3galt4, Bcar3, Bcl2l14, Bdh1, Bin1, Bloc1s2,
Bloc1s6, Bmal1, Bola2, Btg1, Bzw2, Ccdc88c, Ccndbp1, Cd160, Cd82, Cdcp3, Cib1, Cish, Ckap2l, Cldn9, Clec2i, Cmpk2, Cops6, Coq8a, Cox20, Cox5a, Cox7b, Cpt1a, Cracr2a, Ctsd, Cyfip2,
Cytip, Dapk2, Dars2, Ddx39a, Dennd2d, Dennd3, Dhtkd1, Dipk1a, Dlg2, Dlgap5, Dmbt1, Dock5, Dtx1, Dusp26, Dut, Dynlt1a, E2f2, Eef1b2, Egln1, Eif3j2, Elovl7, Erp27, Etfa, Faah, Fam32a,
Fancb, Fat3, Fgfr1op2, Fig4, Fkbp4, Fndc9, Foxp1, Galnt7, Gapdh, Gclc, Gcsh, Ghitm, Gjb2, Glb1, Glp1r, Gm10275, Gm12363, Gm13378, Gm43110, Gm45062, Gm7809, Gm9794, Gmnn, Got2, Gpr19,
Gramd2b, H2bc23, Hadha, Hikeshi, Hip1r, Hsdl1, Ift140, Ing1, Inpp1, Itga6, Itih4, Jmjd8, Kctd14, Klhdc8a, Kmt5a, Kpna2rt, Leprotl1, Letm1, Limd1, Lrat, Lrguk, Lrig1, Lrtm3, Lsm6, Ltk,
Lyrm2, Mapda, Mctp2, Me2, Med29, Mfsd6, Mif4gd, Mllt3, Mgat1, Mrpl12, Mrpl20, Mrpl36, Mrpl46, Mrps33, mt-Nd3, Mta2, Mtfp1, Myo7a, Nceh1, Ndrg1, Ndrg3, Ndufa3, Ndufs2, Ndufv2, Nfyb,
Nhp2, Nnt, Nol7, Cnp, Nsmce4a, Nt5dc1, Nt5e, Nubp1, Nubp2, Nudt18, Nuggc, Nup210, Nupr1, Nxf1, Nxpe2, Orai2, P2rx1, Pag1, Pde2a, Pgk1, Phf19, Pin4, Pisd, Pla2g4b, Plcl2,
Polr2g, Ppargc1b, Psat1, Psen2, Psmb10, Ptgr3, Rab29, Rab43, Rab8a, Rassf3, Reg3d, Rnaset2a, Rnf181, RP23-179K7.3, Rpl13a, Rpl22l1, Rpl27-ps3, Rpl31, Rpl35, Rpl35rt, Rpl36a-ps2, Rps14, Rps15, Rps27, Sae1,
Scml4, Scn4b, Serpinb9, Shisal1, Sidt1, Slain1, Slc11a2, Slc25a12, Nat2, Slc7a3, Smim3, Snx25, Snx30, Sostdc1, Spata13, Sptbn5, Ss18l1, Susd2, Tank, Tbc1d30, Tc2n, Tdg-ps, Tdg-ps2, Tfam, Tfdp2,
Tma7, Tmco4, Tmem131l, Tmem208, Tmem242, Tmie, Tnk2, Trim50, Trp53i11, Tspyl4, Txn1, Ubb, Ube3d, Umod, Uqcr11, Usp12, Usp28, Usp6nl, Vip, Vipr2, Xtbd1, Yeats4, Zbtb2, Zbtb46, Zfp292
